# FLT1 knockdown 96h MCF7

Organism: Homo sapiens
Source: Enrichr library L1000 Kinase and GPCR Perturbations
Set type: genes differentially expressed after knockdown, knockout, mutation or overexpression of the named gene
Resource: https://clue.io/

Up-regulated or higher (300):
CNKSR2, ZNF76, SIK3, MDM2, FLJ20712, FAM13C, PKD2L2, ARHGAP28, PRB3, DNAJC7, STIP1, WTAP, BRINP2, RASAL2, SH3PXD2A, SMIM14, ITGB1, IBA57, TMEM222, RAD51B, RAB8A, LOC57399, NCAPH2, LMF2, ARR3,
CHCHD7, LOC400084, ADAMTS7, CHPF, VPS53, SNTG2, CCR6, HMG20B, RGS19, PDHX, PLEKHA8P1, MXD3, IL17A, BRMS1, GSTK1, ERICH1, FCGR1A, NR2E3, RPL30, RAE1, ZNF80, ECE1, EXOSC1, ASH1L, KCNA2,
ACOXL, POLA1, AAAS, COX5B, PCDHGB6, DHODH, SLC8B1, KCNV1, SCARF1, IL1RAPL2, CHPF2, SCN10A, ABCA4, CERS2, GPR137, HERC2P3, ITGB3, SP3P, SPHK2, KDELR3, EEF2, COL4A6, MYOZ3, RELA, AREL1,
PARVA, YBX1, N4BP2L2-IT2, BCAP29, DMRT1, IL22, EML3, RAD21L1, FAM120A, NRP1, RCVRN, HES2, CHD2, ZNF550, IGLV6-57, PHC3, ZBTB44, LPAL2, SLC12A4, TTC21B, LARP7, FOXP3, CUL7, RABL3, CCR8,
MUC3A, NPAS3, TXNRD2, SDHD, SBF1, ANAPC2, PTPRJ, SLC68A1, LOC100130331, COA1, GAMT, ARFIP1, HTR7, DNAJC28, MRPS11, CFAP74, DDB1, ANKRD53, RNF122, MTAP, KCNG2, ABHD18, SCAND2P, POLA2, BTG4,
TBL1Y, LHCGR, PCSK7, CD300A, PPIL2, XYLB, IGHV5-78, FGF1, PRKAA2, LRRN2, ADD2, TIGD6, RPS2P45, HCRTR2, TARBP2, EPM2A, RPL35, TCP10L, LOC100505870, CCL7, TRMT44, JADE1, GTPBP10, TAAR5, TELO2,
LDLRAD4, CPSF7, PICALM, ADRA1A, CFL1, NUS1P3, CDY1, RASSF9, NUCB2, FOXB1, KMT2D, RNASEH2B, CD28, KATNIP, SLC1A7, ESS2, HKDC1, CGREF1, RHEB, KHDRBS1, DKKL1, TAF6L, EEF1G, IL21, ESR1,
FBXW10B, GCNT4, SDC1, ADCY7, PAX8, APOE, TFB1M, CLOCK, RECQL4, NFIC, C11ORF48, KCNG1, SLC25A6, RPL13, PLEKHA6, ZNF384, DRP2, RAB40A, SLCO1A2, ESRRA, SPPL2B, LMTK2, OR7C1, TRPC6, PDPN,
LRP5L, PCM1, PPP1R3A, OR7E24, AVPR1B, KLHL22, DGCR11, ZXDB, GFRA1, ERCC4, VEZT, ADAMTSL4, CHRNA10, MAP3K19, THSD4, APOL5, ZDHHC17, KIAA0509, LCMT2, RGS12, MYCBP, IDI2-AS1, BAIAP2L2, CARD10, ZNF154,
ZBTB7A, RPL32, RNF185, SMG7-AS1, TNIP3, GSTT4, ADRB2, FRMPD4, AAGAB, TMEM121, LINC00588, ADAM12, PURG, E2F3, PFN1, TLE3, CYP19A1, GH2, FABP3, NDUFAF5, COL4A3, PALS2, RAVER2, ALPG, MRPL20,
PHF21A, DNAH6, OTUB1, SQOR, DELEC1, SNAPC5, NAA40, RCE1, MLST8, ZNF37BP, HDLBP, RPS6, CEP43, FEZF2, MAPK9, PREX2, YIPF2, MMP27, ICOSLG, ABCA6, OR1A1, TCL6, CEP350, SLC6A6, PLA2R1,
ARHGEF4, ELK1, DIPK2B, RPL8, APOBEC1, PACS1, SLC2A9, NECAB2, DBR1, CRABP2, LATS1, F2RL2, SPR, SMIM2, PKDREJ, FLJ11292, NCKIPSD, TPT1, DDX54, RPS8, ARHGEF5, AMELX, PIWIL1, GAK, KLF12

Down-regulated or lower (300):
ACHE, ACOT11, ADAM20, ADAM5, ADAMTSL2, ADGB, AGAP2, AIRE, ALOXE3, AMBN, ANKMY1, ANKS1B, AOC2, APEX1, AQP6, ARFGEF2, ARHGEF11, ARHGEF3, ARK2N, ATXN7L1, AVPR1A, BFSP2, BLTP3B, BRDT, BRME1,
BRS3, BTNL2, C11orf16, C22orf31, C2orf72, C3orf36, CA5A, CACNG1, CACNG2, CAMK2A, CAPN11, CBL, CCAR2, CCDC134, CCDC33, CCDC40, CCDC70, CCKAR, CCSER2, CD6, CDC14A, CDC23, CDH20, CDX4, CENPO,
CEP41, CFAP46, CHRNA6, CHST8, CPLX2, CRACDL, CRYBA4, CRYGC, CST8, CTCF, CYP2R1, DCAF17, DHRS7, DLX4, DMPK, DOC2A, DOHH, DUSP26, EFCAB6, EGLN1, EIF1B, EIF2B5, EMSY, EPO, ESRRB,
FAM224A, FASTKD2, FBXL8, FER, FEV, FGF22, FGF8, FNDC11, FOXN3, GABRA4, GABRG3, GAN, GGA3, GIPR, GNAT1, GNPDA1, GPATCH2L, GRHPR, GRIP1, GRK1, GRM7, GRTP1, GUCY2D, H2AC15, HABP4,
HDAC3, HEYL, HIF1AN, HLA-DOA, HLA-DRB4, HNRNPA3P1, HOXD10, HRH3, HS3ST3B1, HSD17B1, HSD3B1, HTR1A, HYDIN, ICAM5, IFNA2, IFNA8, IFT22, IGLV4-60, IKZF2, IL12A, IL1RAPL1, INSL6, IRGC, IVD, JMJD6,
KAT6A, KCNA4, KCNAB3, KCNJ5, KIR3DL3, KLHL18, KLHL21, KLHL35, KNOP1, KPLCE, KPNA5, KRT37, L2HGDH, L3MBTL1, LBX1, LIG3, LIN7B, LINC02249, LOC100130741, LOC100287483, LPAR4, LRIT1, LRRC3, LRTM1, LTBP3,
LY6G6E, MAP2K4, MAP7D3, MAST1, MAU2, MCF2, MCMBP, MCTP1, MED12, MEX3D, MIR600HG, MSH3, MTNAP1, MTNR1B, MVB12B, MYH3, MYT1, NACAD, NDUFB7, NHLH1, NOL10, NOL4, NPDC1, NPHP1, NR2F6,
NSD3, NUDT7, OR10H2, OR12D2, OR1F2P, P2RX3, PBOV1, PCDHA10, PCDHA3, PCDHB11, PCDHB12, PCDHB6, PCDHGA1, PCNX1, PCSK2, PDE11A, PGK2, PHAF1, PI4KB, PIN1P1, PIN4, PLEKHG6, PLEKHM2, POLR3F, POU3F3,
PPEF2, PPIA, PPP4R2, PPY2P, PRKACG, PRKCG, PRKN, PRO2964, PRPS1L1, PRSS3, PSPN, PVT1, RBBP9, RBMXL2, RBPJL, RBX1, REEP5, RPH3A, RPS25, RPS3A, RSU1, S1PR5, SCRT1, SEC14L3, SERPING1,
SGCA, SIRPB1, SIX5, SLC19A4P, SLC2A8, SLC52A1, SLC52A2, SLC67A2, SLC9A7, SMUG1, SNX16, SORCS3, SOS2, SOX1, SOX14, SOX30, SP2, SPATA31C2, SRI, SSTR5, STAM2, STK16, SUMO2, SVIL, SYN1,
TACR1, TADA2A, TDRKH, TEX11, THRA, TMEM184C, TMEM94, TOX4, TRBC2, TREX2, TRIM24, TRIM46, TRIM48, TRIM62, TRPC2, TRPC5, TRPM6, TTC22, UBA52, UBE2B, UBE3A, UGP2, USP22, USP27X, UTF1,
VAMP7, VENTXP1, WASHC5, WDR4, WDR55, WNT1, WNT6, WNT8B, XIAP, XIST, YBX2, YWHAH-AS1, ZBTB7C, ZFC3H1, ZFR2, ZIC4, ZNF174, ZNF235, ZNF250, ZNF3, ZNF324B, ZNF614, ZNF7, ZNF787, ZNF79
